BRD-K05940224
Homo sapiens, Harmonizome dataset LINCS L1000 CMAP Chemical Perturbation Consensus Signatures

Set type: small molecule perturbation
Association: gene-small molecule associations by differential expression of gene following small molecule perturbation
Measurement: gene expression by L1000 assay

Increased expression (420):
TRPM8, EYA4, FBXL15, TRMU, ACSM1, DUSP21, MRPL41, H2AC18, NDUFA9, BCL7C, CITED1, ZSCAN2, OR3A2, FZD9, CAMK1, PFDN6, PPP1R37, EFNA2, PODXL2, GPR68, AMHR2, GSC2, SLC26A1, MOB3B, CCDC57,
H2AC13, LHX5, PIGB, IFI35, NEUROG3, COL9A1, RAB40AL, TSSK2, LFNG, PAX3, LLPH, ZNF362, GRAP, SULT1B1, ST3GAL4, ZMAT5, HROB, PGPEP1, NECAB3, MUC3A, CCIN, MATK, MLLT1, DBF4B, CBX8,
SIGLEC9, FARS2, NBR2, AGBL5, GET3, ASPSCR1, PCDHA10, PKD2L2, DGCR6L, ETV2, TACO1, AVP, DCTPP1, FN3K, TMUB2, PTTG2, RGR, NCAPH2, GZMM, ARHGAP28, PLEKHA4, ABO, FBXO24, NMUR1, KCNK13,
RASSF1, EIF4A1, MSX2, SOX1, ZNF205-AS1, GDF11, LOC283683, CENPX, GALR1, ALX4, ORMDL2, TMEM223, ACOT8, GSTZ1, NPFFR1, CCDC70, CCL24, ELOA2, AP4M1, GPS1, CD7, CLEC10A, ANTKMT, PRKAG1, ATPAF2,
POP4, SLC25A10, OPRD1, NDUFB7, SLC25A11, SNCG, S1PR5, TSSC4, LCN1, COQ7, FOXB1, ALLC, INSL6, CPNE6, ANKRD2, G6PC3, SSTR5, OR1A1, SNTG2, CCNJL, LPAR6, ANGPTL4, LANCL2, CRYBA1, TXN2,
CATSPERG, ZNF785, TMEM143, PSMB8, PCDHGA1, LYL1, LHX2, GUCY1B2, TMEM208, NEUROG2, OSBPL7, SLC1A7, HAPLN2, ZNF771, LAMC3, ATP5MC1, OSGEP, PRM1, TP53AIP1, QPCTL, ELP5, RHOC, NDUFAF3, HAUS7, VAMP5,
H1-1, SLC7A10, EMC9, KRTAP2-4, TSKS, MRPS11, FOXC2, ATXN2L, WNT11, MRPL28, BAG1, MPDU1, NDUFS6, MYH13, TREH, IRGC, MCHR1, INHA, PRSS50, ACVRL1, PIN1, PRRG2, PRDM8, KRT84, FNDC8,
CLPP, FADS3, AQP7, MICALL2, FKBP8, ABCD1, KCNQ2, MZT2A, SHARPIN, ACHE, GRM4, OXLD1, GDAP1, BTD, MRPS15, RBMXL2, MRPL12, OCM2, H2AC14, TLX3, EXO5, COMMD9, FSCN2, THAP7, CACNA1E,
LBX1, NKX6-1, CYB561D2, NAA10, UNG, IGFLR1, MAGEC3, FAABTP, OXCT2, CDKAL1, SFRP5, TEX264, POM121L2, SIVA1, BRME1, H2AC8, CDHR2, ASPA, EMC6, SEC14L3, CIAO3, C22orf31, RPS6KA1, RNASE1, MRPS7,
RAC3, FAM120C, ROR2, SLC13A4, TEX13A, B3GALT5, GJA3, H4C7, TSBP1, SLF2, EPO, SPAM1, POU3F3, MMP10, LMAN1L, ZNF221, GRIN2D, SURF2, HOXD9, GLB1L, CCDC134, LINC01587, MYH15, DNAJC4, NYX,
SSTR1, RTEL1, SAP30BP, CTSW, PPY2P, NT5M, GJA8, CEND1, H2AC25, BIRC5, MRPL58, GBX2, GPD1, TYROBP, BMP3, GATC, ALG3, ALPI, DNALI1, SCRT1, HIC1, KLHL11, FANCC, ADRA2B, SIL1,
TM7SF3, POU4F3, MTRF1L, PRLH, NPPC, PRM2, NOL12, ATXN7L1, LSM2, GFER, PNMA3, PRR34, SOX18, KCNK12, CLSTN3, SLC8A1, SLC6A7, NRBP1, HIRIP3, SLC39A1, SNAPC2, HOXA7, PPIL6, CDCA3, MTA2,
HTR1A, PREX2, TTC38, TMBIM4, BNIP1, FGF3, CABP2, ABHD11, OAZ3, MBL1P, HYAL2, INO80B, FRMPD1, CDC14A, BSG, EFNB1, SUPT3H, SMPD2, YJU2, DNAJC8, NKX2-8, PPEF1, SNX17, HSD17B8, FOXL1,
PRPS1L1, BTNL8, TREX2, CADM4, RPGRIP1, CFAP68, DEGS1, CCR3, TLX1, ANKRD53, KIR3DL1, GBA1LP, DNAH17, C12orf43, CRYBA2, OTULINL, SNX29, LSM14A, AKR7A3, RAD51B, SNRNP35, SPINK4, IRX4, SPI1, DDX4,
TRNAU1AP, ESR2, KCNQ4, CIB2, GCAT, ARR3, YARS2, ERI3, MGMT, GNGT1, UNKL, SLC6A11, COX16, SLC25A42, DNAJC17, SIRT2, CDX4, ERAL1, ACADS, ZMAT3, SLC2A4, AARSD1, NRAP, KCNJ12, PNPO,
HEYL, HOXD12, MRPL23, HYI, MUSK, TMEM80, HSF4, OSBP2, NRG2, ZNF576, TRPC3, CGA, RHBDD3, WDR25, RWDD1, IFNW1, NPBWR2, TMEM222, H1-3, PRDX2, CENPO, NTN3, TYMP, PART1, TUBGCP5,
TECR, P2RX6, COQ6, DSTYK, SCNN1D, IL18BP, CIDEA, PRORP, NABP2, DCXR, WNT1, NCAPH, ZNF385D, ARFRP1, PYCR3, SLC25A23, TRAIP, ZDHHC24, LRRC3, FDXR

Decreased expression (215):
OXSR1, GORASP1, TUT4, RPS24, GOLGA4, TXNRD1, ARCN1, RAF1, FBXO34, RCOR1, INPP5A, MBTPS1, PMAIP1, P4HA2, FOSL2, B4GALT4, PLS1, ARHGAP26, PDXDC1, ENC1, SORBS2, MAP2K1, AKAP9, SGMS1, DDAH1,
POFUT2, JAG1, SMC4, ANKRD17, STIMATE, KDM5B, DGKD, ARHGEF2, PKNOX1, AMPD2, RIPK2, MCFD2, ZNF862, XBP1, DAAM2, PILRB, GFPT1, PHKB, BID, FZD5, ATRN, PDE4DIP, NPHP4, ITCH, TNS3,
USO1, RPL41, ARID3B, RPL31, RRAGA, HIPK1, TCERG1, ELMO1, JAK1, DOK4, PDIA5, KCNA5, BACE1, MCF2L, CRY2, SCAPER, EI24, ARID3A, ANKS1A, SERTAD3, INAVA, MN1, LMO7, CAMSAP1, RAPGEF2,
PPFIA1, SIAH2, RAB6A, FNBP1, BHLHE40, ARHGEF10L, ARHGAP33, PDCD6IP, AGTPBP1, RPS29, PAPSS1, HSD17B12, RPL9, UGP2, AFTPH, ACBD3, PLCXD1, GAB2, NCOA6, AUTS2, IDE, PPP2CB, NCAN, ZCCHC14, PAWR,
NPIPA1, KTN1, HIVEP1, EGLN1, ATP2A2, PLCH1, SLC36A1, SLC2A3, PABPC1, CEACAM6, DOCK9, NCKAP1, TNS1, TNFSF9, RPS20, PKD1, IDS, HSPA13, AFF1, BTN2A1, RPS27, KLHL26, ARID4A, CEP104, SENP6,
SLC43A1, EHD3, YBX1, NUMB, RPAP2, SLC23A2, COL11A1, RBM47, LTN1, SEC24D, HLX, BSPRY, BLTP1, FCHO1, SETD5, HERC1, ARMCX2, C2CD2L, PRDM2, DCX, ZNHIT6, PRDX1, DENND5A, NUCLEOLIN, RPL34,
MBOAT2, BST1, TPP2, DLG3, SYNJ2, RBL2, TJP1, RPN2, DGKI, NR3C2, UTP3, RPS18, TCFL5, TSPOAP1, RALGPS1, CLCN3, RPL7A, AGR2, IL4R, CES1, NSD2, VCAN, EHD1, DTX4, YARS1,
ARHGAP17, STX1A, ABCB6, SSH1, FNDC3B, TBXA2R, FGA, CCL15, MAEA, MCUB, TSPYL5, ELL, EIF4H, RNF44, DUSP7, CYFIP1, NPTN, HECTD4, FBXL14, ANKRD46, RNF11, ATAD2B, ALDOC, RFX3, SMAD4,
PIK3R1, DYRK1A, MON2, SLC25A40, VAV3, SLBP, TSC22D3, BBS1, SNX27, SNAPC1, TTC3, INTS8, LARP6, RHCE, CAPN7
